Organism: Homo sapiens
Source: Harmonizome dataset CMAP Signatures of Differentially Expressed Genes for Small Molecules
Set type: small molecule perturbation
Association: gene-small molecule associations by differential expression of gene following small molecule perturbation
Measurement: gene expression by microarray

Increased expression (99):
- ADAM10 (ADAM metallopeptidase domain 10)
- ADAMTS1 (ADAM metallopeptidase with thrombospondin type 1 motif 1)
- ANGPTL4 (angiopoietin like 4)
- ANKFY1 (ankyrin repeat and FYVE domain containing 1)
- ANKRD12 (ankyrin repeat domain 12)
- APBB3 (amyloid beta precursor protein binding family B member 3)
- ASPSCR1 (ASPSCR1 tether for SLC2A4, UBX domain containing)
- BCL2A1 (BCL2 related protein A1)
- BMP2 (bone morphogenetic protein 2)
- C6orf62 (chromosome 6 open reading frame 62)
- CA12 (carbonic anhydrase 12)
- CAPN2 (calpain 2)
- CASP8 (caspase 8)
- CCL20 (C-C motif chemokine ligand 20)
- CCNG2 (cyclin G2)
- CD55 (CD55 molecule (Cromer blood group))
- CD58 (CD58 molecule)
- CDC73 (cell division cycle 73)
- CHD1L (chromodomain helicase DNA binding protein 1 like)
- CITED2 (Cbp/p300 interacting transactivator with ED-rich tail 2)
- CRELD1 (CRELD disulfide isomerase 1)
- CREM (cAMP responsive element modulator)
- CSGALNACT1 (chondroitin sulfate N-acetylgalactosaminyltransferase 1)
- CTH (cystathionine gamma-lyase)
- CXCL3 (C-X-C motif chemokine ligand 3)
- CXCL8 (C-X-C motif chemokine ligand 8)
- DBT (dihydrolipoamide branched chain transacylase E2)
- DCUN1D4 (defective in cullin neddylation 1 domain containing 4)
- DDIT3 (DNA damage inducible transcript 3)
- DDIT4 (DNA damage inducible transcript 4)
- DEPP1 (DEPP autophagy regulator 1)
- DNAJB9 (DnaJ heat shock protein family (Hsp40) member B9)
- DTX2 (deltex E3 ubiquitin ligase 2)
- DUSP1 (dual specificity phosphatase 1)
- ECE1 (endothelin converting enzyme 1)
- FBN1 (fibrillin 1)
- FLOT1 (flotillin 1)
- GABARAPL1 (GABA type A receptor associated protein like 1)
- GADD45B (growth arrest and DNA damage inducible beta)
- GK (glycerol kinase)
- GLRX (glutaredoxin)
- GNS (glucosamine (N-acetyl)-6-sulfatase)
- GUSBP3 (GUSB pseudogene 3)
- HERC4 (HECT and RLD domain containing E3 ubiquitin protein ligase 4)
- HERPUD1 (homocysteine inducible ER protein with ubiquitin like domain 1)
- HNRNPH1 (heterogeneous nuclear ribonucleoprotein H1)
- HSP90B1 (heat shock protein 90 beta family member 1)
- IL11 (interleukin 11)
- IL33R (interleukin 33 receptor)
- ITGA2 (integrin subunit alpha 2)
- ITM2B (integral membrane protein 2B)
- KCNK1 (potassium two pore domain channel subfamily K member 1)
- KIRREL1 (kirre like nephrin family adhesion molecule 1)
- KLF6 (KLF transcription factor 6)
- KLK10 (kallikrein related peptidase 10)
- LMAN1 (lectin, mannose binding 1)
- LOC644450
- MAPK7 (mitogen-activated protein kinase 7)
- MBNL1 (muscleblind like splicing regulator 1)
- MED28 (mediator complex subunit 28)
- MED6 (mediator complex subunit 6)
- MRPS11 (mitochondrial ribosomal protein S11)
- MYL4 (myosin light chain 4)
- NAGPA (N-acetylglucosamine-1-phosphodiester alpha-N-acetylglucosaminidase)
- NF1 (neurofibromin 1)
- NIBAN1 (niban apoptosis regulator 1)
- NNT (nicotinamide nucleotide transhydrogenase)
- NSD2 (nuclear receptor binding SET domain protein 2)
- NT5C (5', 3'-nucleotidase, cytosolic)
- NUPR1 (nuclear protein 1, transcriptional regulator)
- PGAP1 (post-GPI attachment to proteins inositol deacylase 1)
- PMAIP1 (phorbol-12-myristate-13-acetate-induced protein 1)
- PTAFR (platelet activating factor receptor)
- PTBP3 (polypyrimidine tract binding protein 3)
- PTGS2 (prostaglandin-endoperoxide synthase 2)
- RASSF1 (Ras association domain family member 1)
- RPL23AP32 (ribosomal protein L23a pseudogene 32)
- SCEL (sciellin)
- SDF2L1 (stromal cell derived factor 2 like 1)
- SGPP1 (sphingosine-1-phosphate phosphatase 1)
- SLC4A7 (solute carrier family 4 member 7)
- SLC7A11 (solute carrier family 7 member 11)
- SS18 (SS18 subunit of BAF chromatin remodeling complex)
- ST6GAL1 (ST6 beta-galactoside alpha-2,6-sialyltransferase 1)
- TCAF1 (TRPM8 channel associated factor 1)
- TFPI (tissue factor pathway inhibitor)
- TM4SF1 (transmembrane 4 L six family member 1)
- TMEM50B (transmembrane protein 50B)
- TNFRSF25 (TNF receptor superfamily member 25)
- TRIB3 (tribbles pseudokinase 3)
- TRIM2 (tripartite motif containing 2)
- TRPC1 (transient receptor potential cation channel subfamily C member 1)
- UBOX5 (U-box domain containing 5)
- UCP2 (uncoupling protein 2)
- WIPI1 (WD repeat domain, phosphoinositide interacting 1)
- ZNF33B (zinc finger protein 33B)
- ZNF473 (zinc finger protein 473)
- ZNF609 (zinc finger protein 609)
- ZNF75D (zinc finger protein 75D)

Decreased expression (98):
ACADS, ADAMTS3, AKR1B10, ALKBH4, ALPK1, ANKZF1, APBA2, APLP1, ARHGEF10L, B4GALT2, BDH1, CADPS2, CALCOCO1, CAMK1, CAPN5, CCNT1, CGREF1, CLCN2, CPEB1, CROT, DENND2B, DENND4B, DHX16, DNMT3B, EDN1,
EPPK1, FBRS, FBXW12, FBXW7, FGD1, FLJ22184, FPGS, GALK1, GBF1, GIT1, GPATCH2, H2AC14, HPS6, IFI6, IL1RAPL2, KIFC1, KPTN, LIMS2, LMNB1, LRP3, LRRC61, MAP3K20, MGAT4A, MICAL1, MXRA8,
MYLK, NPR3, OGFRL1, OR7E47P, OVGP1, PCBP4, PDGFRL, PDZK1, PLCG2, PLD3, PLEKHF1, POLH, PPRC1, PRICKLE3, RIN1, ROBO3, SCML2, SEC61A2, SESN1, SIX1, SLC25A10, SLC36A1, SMA4, SMAD7, SMPD2,
SNAPC4, SPOUT1, SUPT5H, TAGLN3, TBC1D17, TBC1D2, TGFB3, TKFC, TMEM132A, TSC22D4, UQCRC1, URB2, XRCC3, ZBTB22, ZKSCAN3, ZNF205, ZNF276, ZNF32, ZNF324, ZNF668, ZNF8, ZNF816, ZXDC

Gene list: triamterene-1819
